Organism: Homo sapiens
Source: ChEA3 benchmark signatures
Content: genes that go down after a single transcription factor is knocked out, knocked down or overexpressed (GEO study)

Genes (265):
CCT6A, TRIM28, LGALS1, EFEMP1, RBM12, TXNDC5, COL18A1, MT-ATP6, AP2A1, NUCB2, RPL12, PCBP1, COL4A2, ADAM9, TGOLN2, OAZ1, CDC42EP3, SPTAN1, SLC7A5, DHCR24, AGRN, HNRNPA1, CCT4, NECTIN2, PTBP1,
GAPDH, CSRP1, ACTN4, POLR2E, ITGA3, RPS16, NUP210, TAGLN2, MYH9, CTSD, TMEM259, LOXL4, MAP3K14, NUP62, HEG1, SLC1A5, LMNA, VIM, AXL, EIF3B, ADAM10, EHD1, POLR2L, RUVBL2, CYP1B1,
PLK2, SUSD2, EPN1, IER5, DKK1, SLC17A9, MOB1A, MAOA, C4BPB, CSF1, FLNA, FOSL2, LMNB2, GANAB, F2RL1, FUS, COL6A1, MAP7D3, UCP2, REPIN1, CLPTM1L, PRPF19, SAE1, MPRIP, PRKCA,
SPTBN1, RPS7, PPME1, PEA15, RPS11, PPP1R15A, MYO1E, RPL28, SRSF2, DHFR, EIF4A1, CDCA7L, CD99, MT-ND3, HSPB1, MT-CO3, EWSR1, BDNF, FST, HMGN1, BASP1, TIMP3, CD151, XRCC6, SLC4A2,
MAP4, CCND1, APP, CCT7, MT-CO1, RPL36, MBOAT7, CALU, PFKP, SUMO3, NCEH1, PKM, LRPPRC, RPL18, CNN2, PKP4, PRSS23, MYOF, MAP2K3, TUBB4B, MAT2A, RTN4, MELTF, EPS8L2, PYGB,
RPL37, GALNT2, SLC25A6, DDX5, ATP10A, AMOTL2, ACTG1, RPS2, TEAD1, TXNIP, BCL2L1, SREBF1, RPL13A, IGFBP4, FLNB, TUBA1B, KIFC3, TM4SF1, ANXA2, RPS15, RRM2, TWSG1, ILF3, RHOBTB3, RPS27A,
TMSB10, SEPTIN9, MBD3, MT-CO2, SNRNP70, GNA11, TNS4, GPC1, TFRC, PVR, GPX4, RPS5, RPLP2, MT-ND2, FSTL1, ARPC1B, FAM107B, HNRNPUL1, PLEKHA7, MATN2, OSBPL3, CCT5, PLEC, CMIP, AP2B1,
RPS19, ARHGAP35, HNRNPAB, LAMA5, S100A10, RPL26, PNPLA2, TEX261, PRRC2A, TNFRSF12A, MORC4, RPSA, AQP1, ARHGAP23, PIEZO1, TUBB2A, PPM1G, SNRPB, PLXNB2, G6PD, MT-ND1, SLC3A2, GAS6, GPRC5A, SLC16A3,
LAMP2, AHCY, ANTXR1, UBE2S, PDIA6, LPCAT1, QKI, MMP24OS, FNBP1, CAVIN1, CTNNAL1, FARP1, PXDN, IRAK1, TNS3, YWHAQ, GNAI2, CERS2, ACTB, SEMA3C, EPAS1, TGFB2, QSOX1, MT-ND4, ENO1,
GPX1, APMAP, MYADM, FLNC, GGT5, FLOT1, E2F1, OGFRL1, TOMM40, CYB5R3, PTPN1, EEF2, LENG8, F2R, PRMT1, RRBP1, PTTG1IP, PARP1, P3H2, ARHGDIA, MFGE8, TRAM2, LDLR, BMP4, EHD2,
CALM3, NSUN2, POMZP3, DAG1, ANKRD1, MYLK, SURF4, BSG, MTCL1, CRIM1, TK1, CAV1, ADRM1, CEMIP, CD55

Experiment: OVOL1 OE MDA HUMAN GSE51975 RNASEQ DOWN
